Gene set: cotinine-4650
Species: Homo sapiens
Database: Harmonizome dataset CMAP Signatures of Differentially Expressed Genes for Small Molecules
Set type: small molecule perturbation
Association: gene-small molecule associations by differential expression of gene following small molecule perturbation
Measurement: gene expression by microarray

Increased expression (98):
- ACTN2 (actinin alpha 2)
- ADAM22 (ADAM metallopeptidase domain 22)
- APOC4 (apolipoprotein C4)
- ARHGAP25 (Rho GTPase activating protein 25)
- B3GALT2 (beta-1,3-galactosyltransferase 2)
- BMP8A (bone morphogenetic protein 8a)
- BTG2 (BTG anti-proliferation factor 2)
- BTNL8 (butyrophilin like 8)
- C8A (complement C8 alpha chain)
- CABP1 (calcium binding protein 1)
- CAMK1G (calcium/calmodulin dependent protein kinase IG)
- CASP1 (caspase 1)
- CCL11 (C-C motif chemokine ligand 11)
- CCL27 (C-C motif chemokine ligand 27)
- CCR2 (C-C motif chemokine receptor 2)
- CDH10 (cadherin 10)
- CDKL1 (cyclin dependent kinase like 1)
- CEBPD (CCAAT enhancer binding protein delta)
- CFAP410 (cilia and flagella associated protein 410)
- CHRNE (cholinergic receptor nicotinic epsilon subunit)
- CNNM2 (cyclin and CBS domain divalent metal cation transport mediator 2)
- COL16A1 (collagen type XVI alpha 1 chain)
- CORT (cortistatin)
- CRP (C-reactive protein)
- CSHL1 (chorionic somatomammotropin hormone like 1)
- CXCR2 (C-X-C motif chemokine receptor 2)
- DNAAF1 (dynein axonemal assembly factor 1)
- EGR1 (early growth response 1)
- EML3 (EMAP like 3)
- EPHA3 (EPH receptor A3)
- FPR1 (formyl peptide receptor 1)
- FRMD4B (FERM domain containing 4B)
- FUT6 (fucosyltransferase 6)
- FYB1 (FYN binding protein 1)
- GRIK3 (glutamate ionotropic receptor kainate type subunit 3)
- GSN-AS1 (GSN antisense RNA 1)
- HEATR6 (HEAT repeat containing 6)
- HLA-DOA (major histocompatibility complex, class II, DO alpha)
- HSPG2 (heparan sulfate proteoglycan 2)
- HTR7P1 (5-hydroxytryptamine receptor 7 pseudogene 1)
- ING2 (inhibitor of growth family member 2)
- IRF5 (interferon regulatory factor 5)
- ITGB1 (integrin subunit beta 1)
- KALRN (kalirin RhoGEF kinase)
- KCND3 (potassium voltage-gated channel subfamily D member 3)
- KCNE1 (potassium voltage-gated channel subfamily E regulatory subunit 1)
- KCNH1 (potassium voltage-gated channel subfamily H member 1)
- KCNJ15 (potassium inwardly rectifying channel subfamily J member 15)
- KLHL35 (kelch like family member 35)
- LST1 (leukocyte specific transcript 1)
- LTA (lymphotoxin alpha)
- LTBP4 (latent transforming growth factor beta binding protein 4)
- LY9 (lymphocyte antigen 9)
- MAN1C1 (mannosidase alpha class 1C member 1)
- MR1 (major histocompatibility complex, class I-related)
- MS4A2 (membrane spanning 4-domains A2)
- MYT1L (myelin transcription factor 1 like)
- NDOR1 (NADPH dependent diflavin oxidoreductase 1)
- NPR1 (natriuretic peptide receptor 1)
- NTRK3 (neurotrophic receptor tyrosine kinase 3)
- NUDC (nuclear distribution C, dynein complex regulator)
- OLR1 (oxidized low density lipoprotein receptor 1)
- ORC5 (origin recognition complex subunit 5)
- OTOF (otoferlin)
- PCDH1 (protocadherin 1)
- PCDH11Y (protocadherin 11 Y-linked)
- PCSK5 (proprotein convertase subtilisin/kexin type 5)
- PGAP4 (post-GPI attachment to proteins GalNAc transferase 4)
- POU3F2 (POU class 3 homeobox 2)
- PRDM12 (PR/SET domain 12)
- PTCH2 (patched 2)
- PTGER3 (prostaglandin E receptor 3)
- RFXAP (regulatory factor X associated protein)
- RGS12 (regulator of G protein signaling 12)
- RRH (retinal pigment epithelium-derived rhodopsin homolog)
- RTEL1 (regulator of telomere elongation helicase 1)
- SCN2B (sodium voltage-gated channel beta subunit 2)
- SCNN1A (sodium channel epithelial 1 subunit alpha)
- SERHL2 (serine hydrolase like 2)
- SERPINF1 (serpin family F member 1)
- SGCD (sarcoglycan delta)
- SIGLEC8 (sialic acid binding Ig like lectin 8)
- SLC3A1 (solute carrier family 3 member 1)
- SLC44A1 (solute carrier family 44 member 1)
- SLC5A12 (solute carrier family 5 member 12)
- SNCA (synuclein alpha)
- SPACA9 (sperm acrosome associated 9)
- SPATA6 (spermatogenesis associated 6)
- STX7 (syntaxin 7)
- SUGP1 (SURP and G-patch domain containing 1)
- SULT4A1 (sulfotransferase family 4A member 1)
- TAOK1 (TAO kinase 1)
- TLN2 (talin 2)
- TMPRSS4 (transmembrane serine protease 4)
- TP63 (tumor protein p63)
- TPM2 (tropomyosin 2)
- TRGV5 (T cell receptor gamma variable 5)
- USP2 (ubiquitin specific peptidase 2)

Decreased expression (99):
- PARM1 (prostate androgen-regulated mucin-like protein 1)
- CWF19L1 (CWF19 like cell cycle control factor 1)
- SLITRK5 (SLIT and NTRK like family member 5)
- ARMC6 (armadillo repeat containing 6)
- MRM1 (mitochondrial rRNA methyltransferase 1)
- TRAPPC13 (trafficking protein particle complex subunit 13)
- DDB1 (damage specific DNA binding protein 1)
- TRIM16 (tripartite motif containing 16)
- ROM1 (retinal outer segment membrane protein 1)
- NPFFR1 (neuropeptide FF receptor 1)
- GALT (galactose-1-phosphate uridylyltransferase)
- ATAD2B (ATPase family AAA domain containing 2B)
- LIMS2 (LIM zinc finger domain containing 2)
- LMAN1 (lectin, mannose binding 1)
- OTUB2 (OTU deubiquitinase, ubiquitin aldehyde binding 2)
- EFNA3 (ephrin A3)
- TMEM121 (transmembrane protein 121)
- FAM131A (family with sequence similarity 131 member A)
- NME5 (NME/NM23 family member 5)
- CHM (CHM Rab escort protein)
- SSBP3 (single stranded DNA binding protein 3)
- INCENP (inner centromere protein)
- CEP131 (centrosomal protein 131)
- ELP3 (elongator acetyltransferase complex subunit 3)
- SLC67A1 (solute carrier family 67 member 1)
- ANKFY1 (ankyrin repeat and FYVE domain containing 1)
- ANXA2P1 (annexin A2 pseudogene 1)
- FUZ (fuzzy planar cell polarity protein)
- BAG4 (BAG cochaperone 4)
- POLR1F (RNA polymerase I subunit F)
- DENND4A (DENN domain containing 4A)
- THRAP3 (thyroid hormone receptor associated protein 3)
- LIG4 (DNA ligase 4)
- JHY (junctional cadherin complex regulator)
- PLA2G4A (phospholipase A2 group IVA)
- HMOX1 (heme oxygenase 1)
- NDP (norrin cystine knot growth factor NDP)
- RPH3AL (rabphilin 3A like (without C2 domains))
- PWAR5 (Prader Willi/Angelman region RNA 5)
- OSMR (oncostatin M receptor)
- PLEKHO1 (pleckstrin homology domain containing O1)
- ACADSB (acyl-CoA dehydrogenase short/branched chain)
- HELZ (helicase with zinc finger)
- ABHD17B (abhydrolase domain containing 17B, depalmitoylase)
- PRSS53 (serine protease 53)
- ZNF165 (zinc finger protein 165)
- CATSPERZ (catsper channel auxiliary subunit zeta)
- PAK6 (p21 (RAC1) activated kinase 6)
- ZBTB22 (zinc finger and BTB domain containing 22)
- GPATCH2L (G-patch domain containing 2 like)
- ZNF76 (zinc finger protein 76)
- C1orf105 (chromosome 1 open reading frame 105)
- GPRASP3 (G protein-coupled receptor associated sorting protein family member 3)
- KMT5A (lysine methyltransferase 5A)
- FKBP10 (FKBP prolyl isomerase 10)
- GID4 (GID complex subunit 4 homolog)
- WDR76 (WD repeat domain 76)
- PLSCR4 (phospholipid scramblase 4)
- ERF (ETS2 repressor factor)
- GLS2 (glutaminase 2)
- PGCKA1 (PDCD10 and GCKIII kinases associated 1)
- GTF2H2B (general transcription factor IIH subunit 2B (pseudogene))
- FPGS (folylpolyglutamate synthase)
- SCML2 (Scm polycomb group protein like 2)
- ULBP2 (UL16 binding protein 2)
- PPP4R3B (protein phosphatase 4 regulatory subunit 3B)
- PADI1 (peptidyl arginine deiminase 1)
- ZNF747 (zinc finger protein 747)
- CLUHP3 (CLUH pseudogene 3)
- GLDC (glycine decarboxylase)
- IFT54 (intraflagellar transport 54)
- PFDN6 (prefoldin subunit 6)
- ZNF510 (zinc finger protein 510)
- PAK3 (p21 (RAC1) activated kinase 3)
- ARL14 (ARF like GTPase 14)
- CTNNBIP1 (catenin beta interacting protein 1)
- CA9 (carbonic anhydrase 9)
- ZFP30 (ZFP30 zinc finger protein)
- TMEM156 (transmembrane protein 156)
- EML4 (EMAP like 4)
- ZNF141 (zinc finger protein 141)
- ERAP2 (endoplasmic reticulum aminopeptidase 2)
- GABPA (GA binding protein transcription factor subunit alpha)
- MX1 (MX dynamin like GTPase 1)
- PLCD1 (phospholipase C delta 1)
- CHD8 (chromodomain helicase DNA binding protein 8)
- R3HCC1L (R3H domain and coiled-coil containing 1 like)
- DENND2D (DENN domain containing 2D)
- CCDC85C (coiled-coil domain containing 85C)
- LRIG2 (leucine rich repeats and immunoglobulin like domains 2)
- SH3TC2 (SH3 domain and tetratricopeptide repeats 2)
- TOR4A (torsin family 4 member A)
- PRR4 (proline rich 4)
- HIVEP1 (HIVEP zinc finger 1)
- ZNF787 (zinc finger protein 787)
- SMARCD3 (SWI/SNF related BAF chromatin remodeling complex subunit D3)
- BAX (BCL2 associated X, apoptosis regulator)
- SIRAL2 (SIR2 antiphage like 2)
- AAAS (aladin WD repeat nucleoporin)
